Increased/decreased drug resistance in HAP-1, selinexor 100.0 nM
Homo sapiens, BioGRID ORCS

Hit genes with a positive lfc show increased resistance to selinexor|Hit genes with a negative lfc show increased sensitivity to selinexor

Cells: HAP-1 (Chronic Myelogenous Leukemia Cell Line)
Setup: Drug Exposure, 24 Days, selinexor 100.0 nM
Phenotype: response to chemicals
Library: Brunello (human) (CRISPRn, knockout, Cas9)
Format: Pool, positive and negative selection
Genes scored: 19115
Analysis: CRISPRBetaBinomial
Hit criterion: Score.2 (p-Value) < 0.01
Study: Kwanten B (2023), PMID 36731340

Hits (1411):
CNOT3, HNRNPD, CNOT2, E2F3, MBTD1, BRD9, KPNA2, RBM27, ARMC5, PRRC2B, JMJD6, KEAP1, ILF3, HDAC3, RPRD2, HMGB2, CREB3L2-AS1, ZNF24, FRMD4B, KDM1A, ANKRD13D, CLEC1B, ARK2N, ZNF521, MAGED4,
SUPT3H, COL18A1, ZCCHC3, GPHB5, CREB3L2, PTGFRN, LRCH1, RTL8C, POPDC1, WHRN, ST8SIA5, DIRAS1, CPXM1, GTF2H5, IQCN, NAA10, SCAF4, GUCY2D, GZMK, DNASE2, HSBP1, EIF4E2, POTEF, AHR, SELENOI,
CIBAR2, NMT2, RETREG2, FNTA, ENTPD1, BAZ1B, HBZ, PCMT1, ITGB4, TFCP2L1, DTNA, ACBD4, CAPNS2, OR1J2, TXNDC12, GBA1, SELENOH, RAB33A, ECE2, BAG2, GTF2F1, PPIL6, FBXL14, OR9G1, SNPH,
NRCAM, OPN1SW, F10, SCARA3, CLEC4M, LIMK2, KBTBD3, NPPC, LINC00452, RNF130, GARIN5A, MTRNR2L8, ARHGEF25, AIP, HOATZ, LEKR1, ATG4B, FGF21, LRRC8E, SH3BGRL3, ITCH, PTGFR, DUXA, XAGE3, GABRG1,
SLC25A41, SMIM43, RIMKLB, S100A12, DIS3L2, ST8SIA3, ZNF816-ZNF321P, OBI1, USP49, CAMKK1, APAF1, FOXS1, OR5D13, NFIA, CLEC2B, NCOR2, ZNF182, ATG3, SLC35A2, MMS22L, SEMA3G, ZFP2, PRSS50, KLHL26, PRIMPOL,
KRTAP3-3, CTNND1, DNAJC4, SLC4A3, STPG2, ARHGEF35, IAH1, OR8K1, PLD4, ANKK1, MRTO4, MASP2, PLAC8, HRAS, CIMAP1D, CSTF3, RPH3AL, REG3G, PLEKHS1, ACY1, PPM1J, MAGIX, AK8, TCL1B, OR10A2,
ZXDB, KLHL35, PPY, SFXN4, UBR1, GLB1L, ZIC2, CH25H, SUGP2, VPS35, NFAT5, LDB2, LRRC31, MAF, KCNK9, HOXB3, SLC6A1, C11orf24, DZANK1, PPP2R2D, DNALI1, KRTAP12-3, MZB1, OR10H3, ZNF165,
OR1S1, MARCHF6, ZBTB16, SLC7A13, LGALS3BP, CUBN, GRAPL-AS1, TPRX1, ITSN2, LYSMD1, HADH, HELZ2, MAP4K5, TSLIG2, DOC2B, AOAH, PXT1, POP4, CLIP2, BCKDHB, ATF7IP2, DACH1, PLCD4, XDH, PRPF3,
EIF1AX, GCK, SHKBP1, CSTF1, MYBPHL, FAM204A, SIAH1, DAOA, KRTAP23-1, OTP, AK3, MTFR2, C19orf81, CEBPA, DCUN1D3, HIBADH, MANBAL, OCM2, C10orf71, CRHBP, SLC39A9, FUT2, ZNF345, TEX22, HNF1B,
ZNF391, POU5F2, CAMSAP2, GPN3, FZD9, KRT24, ZDHHC7, ECE1, IL1B, RUNX3, C12orf43, PIF1, KCTD7, VSX2, VAMP2, DNAJC25-GNG10, KNG1, DENND1C, IL3, APOBEC4, IL13, AP5Z1, TACR1, MAZ, SYCE3,
MROH5, C16orf78, EML4, HEBP2, C1orf54, B3GNT3, ADCY1, IGF2BP3, COX4I2, TMTC3, ADAP1, TRIM77, PKD1L3, SLC37A2, PI3, HEATR9, CDX2, BET1, PLCB4, DHRS7B, NUDT19, CEP95, CPE, MAP1LC3B2, VPS4A,
KCNMB3, GLI1, UNC93A, DDX24, PATE4, MCTP1, B3GNT7, DSG4, UBL7, CACNG2, GABARAPL1, C14orf93, CXADR, ZBTB7B, CMBL, KRT85, ATP2B2, TBC1D15, CHI3L1, FCRLB, RESP18, ZNF705D, ANKRD34A, TMEM91, RNFT2,
LFNG, PCDHA7, RTN4, ATP1A2, ZC3H11D, PSD3, OR8B12, TENT4A, JAM3, BRD1, PLCD1, TTC22, PALM, TMEM130, YES1, ZPLD1, DHRS4L1, MYL11, DCDC1, UBQLN4, XIRP1, MPHOSPH10, SCG3, ATAD3B, TBPL1,
HTRA3, CPA4, H1-10, NOS1AP, MAML2, CAPN8, CSN3, GBP7, GMPPA, CHPF2, ZNF616, SMPDL3A, WEE2, PAK5, TESMIN, TUSC3, TEX9, RBM14, TCL1A, PRSS54, ADAT3, NOS1, RAB19, DNAAF2, ZNF71,
ARL14EPL, KCND2, PCBD1, NR1D2, HEXD, TSPYL5, HOXB2, DEFA6, PLSCR3, ZNF540, MTERF1, SPANXN4, SPG7, COL25A1, ZKSCAN2, ASB2, LPAR2, FSD2, GORASP2, Non-Targeting, ANKS4B, GSKIP, ZNF396, TAS2R10, SCML1,
RNF44, CDH15, CLIC5, SUGCT, KCNH6, GCFC2, PIEZO1, ANKRD63, MDGA1, ATP2A1, CCDC122, PDLIM1, PCDHA10, ASH1L, ANKRA2, GALC, ZNF214, FMR1NB, SPRY3, CDIPT, NLGN4Y, NKD1, TGFBI, LZTS3, FSHR,
TMEM128, GDNF, STOX1, MPO, TMPRSS11D, ACOT11, NUTF2, CEP104, DRC11, MYPOP, ALS2CL, TMEM33, NBPF3, ELF4, VSNL1, C2CD4C, NXPE3, PCDHGA8, SLCO1B1, MT1H, PTPRB, CHRM3, PLOD1, OPN3, PAGE5,
CD247, PLSCR2, CRACD, KALRN, GPR27, SAMD9, RIPOR2, GPA33, TNFSF4, PABIR3, QTMAN, JAML, CLEC1A, PGLYRP3, GFRA4, ZNF404, DCSTAMP, SYN2, RBM11, TSPAN33, CSNK1A1L, FAM234A, FOXN2, DDX50, LINC02908,
RAG2, MFSD6L, ESR2, CCDC25, RGPD3, KCNK1, RBM14-RBM4, PHACTR1, SLC38A11, KRT73, IL21R, OLFM1, MCTP2, ACP1, TPCN2, SCN8A, GBP1, DHRS3, RTKN2, CHCHD1, ZNF225, MLEC, L3MBTL1, TRMT44, CRY2,
C8orf33, IGFBP1, GRK4, P2RX5, PARP6, SELL, ASXL2, TNRC6A, ELAPOR2, NAT16, KCNQ5, TRIM49C, CD226, ZBTB40, KCNJ14, OR4N2, PBDC1, LAIR1, ST6GALNAC3, COL12A1, ACHE, RRH, ARL6IP4, CALR3, PCDHB12,
IRF5, TFIP11, AGPAT4, SLC25A35, ECSIT, SGTB, APEH, ZNF518A, HAUS2, SLC25A44, MYO5C, GPR35, PPP1R26, METTL1, CACNB4, NLGN3, SH3BP5L, TFAP2D, KRTAP1-4, MFN1, OR2W5, KCNJ9, NAB2, VPS52, CCL18,
RDX, POF1B, GADL1, MGP, SRBD1, NPAS2, ALPL, TSG101, SLC35B4, IFT140, RANBP17, ADHFE1, ANKRD11-AS2, MYL10, PCBP2, FCRLA, UMODL1, GPR108, AKR1D1, ROPN1, HYDIN, ATP4A, SZT2, SCNN1D, CD55,
RSPH3, BMPR2, PIGR, SYTL2, MAGEA2B, THOC2, CDH3, COL7A1, KIR2DL3, FAM117A, ADGRB1, TMEM181, PEX13, SLC35A5, VWA7, OPRK1, CDH23, FASTK, FCER1A, ITM2A, VGLL1, DUSP21, BTN3A2, OR52E6, WASHC5,
NRG2, CNGA1, INHBE, SUSD6, DNTTIP2, BEST3, ZNG1F, RFX4, LHX2, ABHD12, NIN, CCDC69, VASH2, TCEAL8, GOLPH3L, TBL2, NME5, IER5, PAF1, ZNF22-AS1, TAC1, STMND1, DLGAP3, TMEM191B, TMSB15A,
COL8A2, OR1L4, MEIG1, REXO1, OR52B6, CPA1, RBIS, ZFPM2, VCY1B, SIGLEC14, PGAP3, OR52I2, MICALL2, DBN1, KCNC3, FAM170B, SLC7A14, SPTAN1, TCF7, DNAH1, TTC9B, CD19, ZNF10, LTA4H, NKRF,
NSUN3, IL18, SLC7A3, HCAR1, USP36, CAPSL, UBE4B, RHOC, CLN8, SMCO1, RGR, FAM120A, CD163L1, ATP2B1, FAM110B, IL36RN, CREBL2, CEP97, CTSZ, KLRC3, BEND6, DGKG, EPHB4, TLCD3A, FHL3,
HSF4, ADPRHL1, OR2H1, RHCE, HIPK2, SRXN1, REM2, SNAPIN, PLEK2, UGT1A4, PM20D2, DLX2, ZNF721, CDC25C, JUND, SRRM4, CLEC7A, CDO1, GDI1, FAT4, FITM2, SHOC1, CT47A4, VPS13A, GRIN3B,
TXNDC15, TUBB4B, SLC22A3, MMP28, TVP23A, WFDC10B, COL20A1, LMX1A, PANK2, LINC02860, SEC31B, HMCN1, SEC24D, PPP2R5D, SLX4, CCDC154, RCOR2, BARHL1, CITED2, WNT9A, NIPAL2, CIAPIN1, CEP57L1, FGG, IFI27,
CSNK1G3, SPO11, GNG8, KNL1, RIMS2, TECPR2, MISP, ADH1B, OR4C3, PDGFRB, NXNL2, SLC25A53, ZNF324B, CST6, FPR2, SSX2B, ANKMY2, ADNP2, CT47A9, KRTAP21-2, MMP11, ALK, C19orf33, IFITM10, ADAM11,
PCDHA8, C20orf141, MAGEC2, LMF2, SLC36A1, PENK, SRCIN1, AKR1E2, FOXK2, ZNF260, LOXL1, PGM2L1, C8orf58, CFAP300, EDNRB, SPA17, NLRP8, SLC22A13, IDS, TMEM9B, PARK7, OR13G1, CLSTN2, IFNA14, ZNF19,
IER3, MAP2K3, CXCL12, SHC3, CEACAM16, RS1, VKORC1L1, TRIM37, DAB1, HOXA13, DAPL1, MYADML2, RTN2, CLIC2, XIAP, ZDHHC23, RNPC3-DT, CRHR2, CYP2B6, SPAG16-DT, DCST2, NPLOC4, SPRY1, GRM2, TMEM74,
TMPRSS13, RING1, INSL4, GTF3C4, GIMAP4, FZD4, SRGAP2C, NDRG4, PABIR2, MCHR1, ANKAR, FXYD6-FXYD2, CALCA, GPR50, CCSER1, TNFRSF11B, SLC16A13, KLK1, PIGO, RCAN1, USP38, BTLA, ZNF280B, PIMREG, PBX2,
ELMO3, COG1, BHLHE22, ALKAL1, SLC12A1, PROP1, CCDC198, P2RY11, GAGE12J, PRKAB1, THYN1, CCDC33, SNX12, GDF9, NEFL, PKP2, ARL6IP1, IK, ID3, TRPS1, ZFAND3, GP1BB, CHD8, HHIPL2, GALNT4,
CD28, IFT38, SFTPD, KIF5C, ZNF358, UBE2A, AHI1, CDC25A, PAK6-AS1, BRWD3, SCGB1C2, NDUFAF8, CCL1, INHBB, PTGS2, POU4F2, ACSBG2, RBM19, ARHGAP20, ZDHHC2, CARM1, NPAP1L, CFH, CALHM2, TNNT3,
ZNF550, RAD21, ZNF35, AHSA1, EDIL3, TMEM259, PLS1, NFKB1, PSMD14, ZBTB33, ATP13A4, MUC13, COL3A1, ODR4, AOC1, DRD5, TTLL10, CXorf51B, SCARF1, CUL7, JAK3, LBH, CRYBG1, GHSR, SH2D2A,
ARSD, ATP5MG, GLO1, SLC39A6, CACNA1G, MIB1, SNRPA, UBXN8, ARPIN-AP3S2, GCHFR, UGT1A9, ITIH2, FAM20A, RTF1, PRR5L, OSBPL10, PPP6R1, CRHR1, MYCN, LRIG3, RFXANK, PCNX1, FFAR1, GRN, SPINT4,
ATF2, SCRN2, SLC66A1LP, FAR1, MRS2, PHF3, DNAJC16, CD96, ZNF765, TPO, PDE8B, ARL6IP5, LINC02897, CDK5R1, KRTAP13-3, RNF224, CABP7, HSF2BP, TRIM21, PRRC2C, TMEM248, ARHGAP19, HOXB5, SUMF2, PLEKHA2,
C5orf67, SRP19, RSPH14, CHL1, FAXC, FABP6, FGF1, PRR9, ADORA1, REX1BD, PLAT, RHCG, KAZALD1, MTCP1, AP1AR, PCSK7, AR, METTL21C, NUCB1, CLMN, UNG, LAPTM5, NUP210L, NXF2B, PABPC5,
ZNF26, FRZB, MFAP3L, RASGRP1, RET, ENSA, SBK1, CYTH4, THOP1, GALR3, LEP, OR2K2, OR10P1, ARFGAP3, DCTN6, NUDT1, RAP2B, PRAG1, ETV3L, SYT13, TACC2, ARHGEF1, PCOLCE, FAM47E, MMAB,
RHBDD2, ARAP3, CASP9, MCUR1, ZNF479, GAMT, CA5B, MMP12, TUBB2A, ITPA, ASPRV1, PLXNB3, BMPR1A, CLEC18B, HDAC8, PCLO, HSFY1, NSUN7, ANKHD1, UGT3A1, RHEBL1, OPRL1, NUP160, ZFP82, GAGE12I,
TAS2R39, TULP4, LDLRAD1, VCPKMT, SPECC1L, CDH7, PKIG, RD3L, AHCTF1, BTG4, FOSL2, KLK6, TEX13A, VCP, ZNF3, YDJC, MRTFA, ZMAT1, SEMA4B, COPZ1, CEP55, PRAMEF17, KRTAP5-10, CARD16, GPR83,
TMPRSS4, AUH, ANKRD13B, MLLT3, SMG9, IL3RA, VN1R5, CARF, DACH2, CARD6, FERMT2, PITX2, AZI2, TARS2, CCN6, MTCH2, SPMIP7, C5, KLC2, ZCCHC8, GUCA1C, SERPINB9, CCDC22, SHOX, PUS1,
NAA11, CIB4, SVIP, ACTR3, VCPIP1, OR5P2, WNT1, GPR137C, POU2AF1, UGCG, SLFN12L, C11orf16, LSP1, CUL4B, SLC7A9, GLMN, KLF10, ZBTB49, ADGRG7, TMEM176A, LARP4, ADGRE2, BRDT, STX8, BCORL1,
MROH1, CCL11, PPIB, SPMIP6, POLG, EZR, HTR6, STIM1, CD44, FXYD2, SCGB1D4, JCAD, PILRA, HSPA2, DUSP4, TNK2, CENPM, INHBA, SH3TC2, CTSF, PPP2R3A, TRABD, FSD1L, PKDREJ, TM4SF1,
CDK12, OR4S2, NCOA1, S100A14, NOAZFP, TTC21A, ZNF296, CTAGE8, SULF2, HJV, KLF13, MAP9, SOBP, AVEN, DHX57, ATP1B2, DLG3, ARF6, ZNF251, TXK, ADAM21, BMAL2, TRHR, ARX, FKBP1A,
HIGD2A, SHISA8, TRIM55, GRIFIN, EXOSC4, SHCBP1L, ATP7A, TRERF1, ANKEF1, OPN1MW2, OR1D5, SPARC, TMEM234, SLC1A4, SLTM, LRIG1, STRIP2, NUP35, MRPS17, GPATCH2, DESI2, FGFR1, SEC24B, OR51B4, HOXD8,
C6orf136, TSPAN12, CXCR5, TBXT, PRELP, PHLDA3, CNOT7, IPO8, EPPIN, ST7, GLI2, C6orf120, C4B, PALS1, UBTD1, RHOA, KCNF1, FBH1, PRUNE2, HMX3, TMEM125, C1orf53, ZNF585A, CNOT6, IGFL3,
APOO, CRB2, USP16, DNAJB11, BMP8B, GRAMD1A, TOR1B, DOCK7, ARIH2, NPFFR1, POU5F1B, OR6F1, WASL, USP17L5, TP53I3, C4BPB, FAH, SCNM1, ANGPTL7, H2AZ2, PRDM5, PIK3C2A, DEFB121, DZIP3, ARFGEF3,
FOLH1, TMEM229A, ZNF205, ADAM7, LILRB2, TPST2, CYRIB, MLXIP, TMEM238, NIPSNAP1, C2CD2, THUMPD1, DMC1, ZNF317, TNFSF11, LCMT2, CELSR1, MBNL1, CLDN14, BCL2L11, ANKFN1, YIPF6, MRC2, NT5C1A, TADA2B,
SLC35D1, CCDC158, SOWAHB, TSPO, PRKAB2, SLC52A3, OR5AN1, KANK1, NUDT10, VAMP7, COL1A1, CLEC16A, CSPG4, ATE1, C14orf119, EIPR1, ZFP30, GCAT, RELL1, ZNF263, KIF1B, GLRX2, EDDM3A, TSC22D3, MTMR4,
OR13C2, ABHD4, PXDNL, SPINT1, STARD3NL, SMPD4, ZMYM2, EMCN, MAGT1, SERPINA7, DIAPH2, KLHL40, FAT2, DSCAM, DUSP9, TOMM20L, H1-7, TEX11, PAX4, RXRB, SPATA31D3, STK40, FADS6, MRPL34, PTH,
PCMTD1, MUC4, CCDC66, KIAA1210, LRRC8D, MRPL22, NAPRT, F8A1, CCKBR, TGM1, GNB2, HIP1, AGR2, FIG4, MOAP1, LEF1, CMKLR1, TENT4B, AIPL1, SLC25A18, AIRE, PMM1, SNX15, SIGLEC10, FARP2,
FAM167B, DEFB116, ZNF768, AKAP19, KCP, ERBB2, DKKL1, RNASE8, GOLIM4, SLAMF1, DUS4L, CD300LB, HCFC2, SEPTIN7, CSGALNACT1, ZNF556, CEP250, ZFYVE27, ZDHHC12, ZNF385A, SLC16A11, ECM2, SIPA1L3, DNASE2B, IFT52,
TACSTD2, CTNNA1, RNF214, HSPB8, SLC25A19, LUZP4, ITLN1, ACAP1, TFAP2C, TP53I11, SPART, ADGRF1, UEVLD, LZIC, NDUFS4, NXF2, HIF3A, C2orf81, ITGB5, CYFIP1, STH, UBP1, RTL4, CPSF7, NAGPA,
TTC9C, GATA5, DUSP28, SRSF10, ANKRD1, DGUOK, TRPM4, MT1G, CYP39A1, TMTC2, PTPN20, BDP1, TMEM131L, YPEL5, MAN2B2, ZPR1, ENTPD8, AMOTL2, ADRM1, ARL4A, RSBN1L, WDR26, DNAJC5B, ZFY, GPBP1L1,
APOB, COMMD6, CDH1, LSM14A, ZNF286B, FBXO8, FBXO42, ERVW-1, BIRC6, C3orf36, MFAP4, TMEM101, PTH2, NUP42, RLIM, S1PR1, ANO6, GPR158, EPC2, OBP2A, ARRDC3, SAP130, TNPO1, ZNF593, RTL5,
SCNN1A, ZRANB1, CNBD2, GPR19, PRKRA, ARID4A, TSR3, USP14, HNRNPR, CSNK2A1, ASB8
